Silenced gene: ZNF354A
Species: Homo sapiens
Database: CM4AI KOLF21J CRISPRi Gene Perturbation Atlas, Harmonizome

Up-regulated genes (200):
VAV1, PPID, CLIP3, LAYN, CNIH1, TRADD, NPHS2, SBSPON, OSR1, FCSK, LGSN, CYP8B1, VKORC1, BIRC7, AUP1, KLK14, CATSPERE, SYNPO2, NEURL3, OR9H1, MAB21L2, MCM5, SLCO1C1, THEM5, GLP2R,
SLC22A7, INSRR, EPO, C8B, GH1, REG4, TMEM132E, ZDHHC17, TCAF1, IL5, LORICRIN, DNAL4, PGLYRP2, PCDHGA3, FGFBP2, HK3, C18orf63, PASD1, GLYATL3, NANOS2, IL22RA1, KBTBD2, EPN1, CMTM6, KCNV2,
RPSA2, SSTR5, TPSB2, IL6, GALNT9, GCM2, SCRIB, CLIC3, TRPV5, TPPP3, GDF10, LYLDT1, DAO, FGL1, DEPTOR, TLN1, SEC61A2, JCAD, OR6J1, COLQ, SH2D1B, IKZF5, HHLA2, GALR2, HEY2,
MMP3, VWA7, ICAM2, KCNV1, SDHAF3, OR6P1, ITGB3, KLK11, OR2AJ1, GAS2L2, DCTN6, OSR2, ZNF697, OR14J1, KIAA1210, SH3GL3, PPIAL4H, HDX, ERVW-1, SLC10A5, EHF, KAT6B, CCDC89, OPRL1, PDC,
LBH, TCEA3, APOBEC1, ELOA2, SSTR3, RPP25L, C18orf32, PCDHB7, GPR33, COQ2, RMI2, LOC102724877, GBP3, GIPC1, LCN9, ARSF, REELD1, PDCD1LG2, BCCIP, MEPCE, XAF1, PLXNB3, TRIM67, WNT7B, MTRFR,
GARIN4, ANGPTL5, DKK4, PFKFB1, CYB561A3, SCGB3A1, HTR6, GSG1L2, MIMS1, C15orf62, DTHD1, UCN2, KLF2, MAJIN, SIGLECL1, AKT1S1, ZBTB47, UBL7, EPHX4, VSIR, AWAT1, OR52P1, GEN1, COL6A5, CCL17,
CNTF, ERCC6L, F13B, NRN1, CHRNG, TMEM60, SUPT4H1, TNFRSF9, SAC3D1, ZNF714, H3-5, FXYD3, LGALS12, KIFBP, C3orf22, FOLR2, DSCAML1, PRM1, STX2, GALNT6, SPACA3, NRAP, EFNA5, MAGEC3, PRSS33,
CGB2, EBF4, ZKSCAN5, RTN4RL1, NSUN3, FNDC9, VPS13D, DMP1, CCDC42, SPP1, PLA1A, RNF151, FAM25G, CFHR1, SELE, TMEM255A, ECHS1, ISLR2, CENPI, ADGRA1, TLR6, PWP2, CEACAM20, SIM1, TBC1D3I
